Organism: Homo sapiens
Source: Harmonizome dataset LINCS L1000 CMAP Signatures of Differentially Expressed Genes for Small Molecules
Set type: small molecule perturbation
Association: gene-small molecule associations by differential expression of gene following small molecule perturbation
Measurement: gene expression by L1000 assay

Increased expression (39):
- DEPP1 (DEPP autophagy regulator 1)
- TSC22D3 (TSC22 domain family member 3)
- FOXO3 (forkhead box O3)
- TNS1 (tensin 1)
- PRSS8 (serine protease 8)
- MICAL2 (microtubule associated monooxygenase, calponin and LIM domain containing 2)
- PIK3R1 (phosphoinositide-3-kinase regulatory subunit 1)
- ORM1 (orosomucoid 1)
- SERPINA5 (serpin family A member 5)
- GLRX (glutaredoxin)
- NFKBIA (NFKB inhibitor alpha)
- FGG (fibrinogen gamma chain)
- GADD45B (growth arrest and DNA damage inducible beta)
- MAOA (monoamine oxidase A)
- DDIT4 (DNA damage inducible transcript 4)
- VNN1 (vanin 1)
- STK39 (serine/threonine kinase 39)
- TSKU (tsukushi, small leucine rich proteoglycan)
- LPIN1 (lipin 1)
- PDLIM1 (PDZ and LIM domain 1)
- TXNIP (thioredoxin interacting protein)
- KLF9 (KLF transcription factor 9)
- CES1 (carboxylesterase 1)
- CDIPT (CDP-diacylglycerol--inositol 3-phosphatidyltransferase)
- 1060P11.3
- DDC (dopa decarboxylase)
- FKBP5 (FKBP prolyl isomerase 5)
- DHRS1 (dehydrogenase/reductase 1)
- CPM (carboxypeptidase M)
- GABRP (gamma-aminobutyric acid type A receptor subunit pi)
- DSP (desmoplakin)
- TRIM22 (tripartite motif containing 22)
- ZBTB16 (zinc finger and BTB domain containing 16)
- KRT14 (keratin 14)
- IFI27 (interferon alpha inducible protein 27)
- F5 (coagulation factor V)
- PDCD4 (programmed cell death 4)
- AREG (amphiregulin)
- SPINT2 (serine peptidase inhibitor, Kunitz type 2)

Decreased expression (72):
ACTC1 BAMBI BBOX1 C6orf62 CCL2 CDC25A CDKN2C CENPU CLIC4 CNN3 CXCL1 CXCL14 DACH1 DCK DDX10 DLD DUSP4 EIF5 EMX2 EPB41L2 EZH2 FABP5 FOSL1 FSTL1 GABRE
GDF15 GREM1 GRIA2 H4C3 HAT1 HES1 ID1 IER3 IGFBP3 KIF20A KLHL9 LIG1 LIMCH1 LMO3 LPAR1 MAFF MAP7 MCM5 MID1 MKNK1 MLLT11 MMP10 NEBL NIBAN1 NTS
NUSAP1 PCLAF PCNA PDE4B PLK2 POLE2 PRC1 PTN RAP1GAP RND3 RRM2 RTN2 SERPINE2 SLC7A11 SMAD1 SOX9 SPON1 SPRY2 TEX10 TMEM158 UCP2 YWHAE

Set: BRD-A01346607_FLUMETHASONE_A549_24.0_h_10.0_um
